Organism: Homo sapiens
Source: Enrichr library RNAseq Automatic GEO Signatures Human
Set type: genes differentially expressed between conditions of a GEO RNA-seq study

Up-regulated or higher (250):
AC240274.1, CDS1, MRNIP, GLT8D2, CTH, ROR1, CNTNAP3, CYP26A1, MEF2B, IFRD1, FRRS1L, APH1B, TTBK1, NLGN4X, CHAC1, DDR2, OCLN, ADM, FAS, EXOG, CELF2, AUTS2, SLC29A1, ERBB2, SLC27A2,
PLPPR4, FLT1, CDH2, PLAAT3, FAM227A, MAMDC2, TOX, BTN2A3P, MEGF11, FBN1, CYP2S1, KLF11, SLC23A2, NTRK3, ENTREP1, ITPR3, FAM149A, RIC8B, STC2, MAPK8IP2, CLDN1, TMEM215, HOMER2, CADM2, CNTNAP1,
SCN4A, JAKMIP3, HRH3, SPOCK2, KLF7, TMEM26, CHRNA4, CACNB4, RABGAP1L, ZBED3, OSMR, FZD7, MRAP2, TMEM63A, STXBP6, SEMG1, INHBE, AASS, ST8SIA5, KCND1, SERPINF1, DDIT3, CPT1C, SLC39A14, LSR,
NOS1, KCNH2, SMIM43, EPDR1, SLITRK3, MAP6, MMP25, RUFY4, ATF5, CALCA, PLPPR5, DPP6, B3GALT1, SLC7A1, CH25H, PLEKHB1, HDAC9, ISL2, SFRP1, FGFR2, ADCY5, NFE2L1, TRIM46, GALNT18, EDNRA,
PCSK1, IGSF1, VIPR1, OLFM1, FILIP1, PTGFR, MFGE8, KCNN3, CARS1, FAM110C, SLC7A11, SLC30A1, HCN4, PCK2, SLC30A3, CCN1, FEZF1, SLC6A9, MYO1E, CXCL16, COL12A1, ROBO2, SSTR2, LIPA, TRABD2A,
OTX2, MYO10, SLC38A9, LHX4, LRCH2, GRIPAP1, KAT6B, RSPO4, RASGRP2, PDLIM3, RPS6KL1, DACT2, MOXD1, OPTC, NFKB2, APELA, ELAPOR1, SLC5A2, NDUFAF7, ATP8A2, FAIM2, CACNA1E, KIF5C, KCNK17, BCAN,
FAM221A, TAP1, HRK, SLC7A3, OXCT2, NACAD, CNTN2, NEFL, TSC22D3, FUT1, NLRP10, CNTNAP3B, ACOXL, GULP1, CNTN1, CD109, AC104304.4, FGD4, DPP4, LONRF2, SYT16, DCHS2, COL4A1, IRAK3, ITGA1,
TACC2, PARP12, NRXN1, TRNP1, VGLL3, IFITM2, LRIG2, PELI1, ANO1, GPT2, SV2B, VLDLR, RGMB, CHODL, TM4SF18, SESN2, ATP6V0A2, TRIM2, THBS4, ACAN, ADGRG2, TAC1, CHGA, SLC1A1, GPR176,
CLU, IGDCC4, DAGLB, SOX21, VEGFA, STMN2, MEGF10, AFF2, ATF3, SPIN3, SLC1A4, SLC1A2, EGFL6, SLC45A3, ATXN7L1, ALDH1L2, ASTN1, GRIA4, MYO5C, BEST1, CYP2U1, CLUHP3, SEZ6, TNFSF11, DUSP8,
THBS1, TRIM36, PABPC1L, MX1, HLA-A, HCN1, CLGN, SLC16A14, CXCL5, FGF2, FLVCR2, GPC4, NECTIN3, RXFP1, LRIG1, ARRDC4, MIA2, FBLL1, COL23A1, DPYSL3, DDIT4, CPEB1, ZNF512B, TNFRSF11A, PRICKLE1

Down-regulated or lower (250):
NIPA1, HOXC6, TUBB, TCEA3, SZRD1, PRTG, PLIN3, FRMD8, PEG10, TMPRSS11E, HSPA1B, FN1, LEF1, SERTAD4, NDN, GRHL3, HNMT, GATA6, RASGEF1B, EVX1, PPP2R5C, UBB, ARPC1A, GYS1, HOXC4,
GNPDA1, ARPC5, ARPC3, AFAP1, SMAD6, PLA2G2A, MEX3D, HNRNPA0, HABP4, RASSF9, HSPA1A, TCAF1, STARD4, TUBA1B, FLNC, BTG2, FBXW7, CCN4, MGAT3, TBXT, AMER2, PKM, KRT23, SCP2, MRPL19,
APLNR, IER5, MACROH2A2, SLC25A5, MED4, VCP, LY6E, HMGB1, LYPLA2, HOXB9, ANXA2, RHOC, PPP2R1A, DMD, CACNG4, USP3, C14orf119, CBX1, KPNA2, G6PD, CA12, KANK2, ARID3A, OPN3, COMT,
MYL12B, ANP32B, OAT, CDK1, CCR1, PRKD1, ID1, HPGD, RP11-371A22.1, GLTP, SKP1, HNRNPA1, NAV2, CEP85L, DLX6, BAMBI, UBE2C, RNPEP, PBK, TCEAL8, HMGCS1, TMPRSS13, GPRIN3, IGFBP5, TAGLN2,
DNAJA1, GGT3P, HOXC5, SUMO2, ATP12A, CHMP7, ARPC1B, RBM3, SCML1, NPFF, HAPLN1, SYT7, EPHB3, CDX2, PSMG2, STOM, SF3B5, ERRFI1, KRT18, HOMEZ, FURIN, BMP4, HSPA8, PSMB7, TSC22D4,
FOXI3, NQO1, HAS2, CRIP2, TFAP2C, SLBP, TPD52, EPN3, ASF1B, SOD1, CAPG, PROS1, DCAF7, VAMP8, SEZ6L, MICALL1, HMGB3, ACTR1A, SP6, HOXB6, HSBP1, TUBA1C, NTS, FOXK1, PNRC2,
HMX1, RAB25, HOXB8, IGFBP3, NECTIN4, ZMAT3, TCEAL9, ID4, EFNB1, KRT19, PGLYRP4, ATP6V1E1, TMEM54, ARHGDIA, TP53INP1, GUCD1, TSPAN18, FSCN1, AKR7A2, SPG21, CDKN1A, FDFT1, RPL36AL, KRT8, ID2,
CHMP5, ATP5PF, ZNF143, RRM1, LRP4, SP5, ACLY, HPS6, SLC25A3, GATA5, DNAJB1, ARRB1, TUBB4B, WNT5B, ATP5MC3, GTSE1, HMGB1P5, PTGS2, NECAP2, MARCKSL1, PSMD10, SFN, HMGN2, PPA2, CFL1,
DBI, GSTO1, FREM1, PXN, BAHCC1, CLIC1, SLX1B, H2AX, ARHGAP29, NEFM, TMSB10, SRP14, CLDN10, HNRNPH2, IGDCC3, SAT1, GPR85, DDAH2, TOMM6, VAMP3, CANT1, CCNB1, HMGA2, SEC61B, IER5L,
HCAR2, ATOX1, ADAM18, WLS, HMG20B, PI4K2B, FBXL19, IVNS1ABP, RHOBTB3, HOXA9, PRKCD, ACSS2, HOXC8, CCDC117, ABRACL, GAS7, RAP2B, BARX1, GSN, MRPS6, PPDPF, GAD1, IDI1, TNFSF8, RALBP1

Set: Self-Organized Amniogenesis Biomimetic Implantation-Like GSE89479 1
Study: GSE89479
